Gene list: Isonicotinohydroxamic-Acid
Species: Homo sapiens
Database: Enrichr library LINCS L1000 Chem Pert Consensus Sigs
Set type: genes differentially expressed after treatment with a drug or compound
Resource: https://maayanlab.cloud/sigcom-lincs/#/Download

Up-regulated or higher (248):
CHGB, SERPINE2, KRT15, XPO7, MAGEA6, BEX1, PKP2, FZD2, HAUS4, LMO2, CMTM6, NPY1R, MAPK13, SCUBE2, PEG10, AKIRIN1, GGH, ID3, HES1, TDP1, PDLIM4, CTNNAL1, STK10, SERPINB5, CEP170,
GASK1B, MPHOSPH8, SPHK1, ODAM, ASCL1, CCDC85B, TSPYL5, VPREB3, GNAL, POLA2, HMGB3, CLEC11A, SORBS3, SCAF11, RBM38, TRIB2, ST6GALNAC2, MRPL15, HBB, EGR2, UBQLN2, LANCL2, CLU, EPCAM, CXCL14,
PPIF, CLGN, DIPK1A, OSBPL10, CDC42EP4, WT1, CYP1B1, MARCKSL1, MATN2, SRGN, PAX5, CPE, IGFBP5, SLC12A1, GPC3, NXT1, FABP4, AZU1, TMEM158, NR2F1, CHPT1, CBFB, PSCA, MUC2, CD38,
NDN, HEY1, RARA, TES, PRKAR2A, TFF1, TMEM176B, INTS13, CEBPZ, CDC42EP3, TUBA1A, DMAC2L, CSTA, CD36, PITX1, KRT14, CXCL12, ADRM1, LEF1, MSMB, HAUS7, AKR7A3, SHCBP1, SFRP4, CRNKL1,
NID1, GOLT1B, MAGEA3, FKBP1B, CDC20, HNRNPAB, NUBPL, EIF2AK3, ENPP2, DTL, HSPH1, ADIPOQ, CEACAM5, MPO, CASP2, PLCB4, LAMP5, VOPP1, CSRP2, POLE2, THBS1, NOC3L, MGAT2, ARHGEF40, TFF3,
CPVL, P2RX5, TMEM50B, NR3C1, KLF1, EXOSC4, GPI, SPP1, METRN, FPGS, CD81, PTTG1, DZIP1, ECHDC3, SEC14L1, ADH1C, SLC14A1, DNM1L, RHOBTB1, POU2AF1, VCAN, RHOBTB3, SUV39H1, BOP1, EVA1B,
PRKD3, ADI1, KIF14, TUBB6, BRCA1, DNAJC12, AFG2B, PLAT, FBXL12, GREM1, PIGB, ALB, IDH2, PHKA1, PDGFD, EPHB2, GNAS, BANK1, ATP8B1, CHMP6, IRF4, OLFM4, NCAPH, TOR1AIP1, ASAP2,
COTL1, PAF1, HSD11B2, SRI, SPARC, FMO2, PUS7, OXA1L, NPIPB3, CHD7, ROBO1, S100P, S100A2, PIR, MYCBP, PRDX2, TGFBR2, TYMS, CEBPD, ORC6, HIGD1A, PFAS, ATP1A2, G0S2, PCNA,
KRT5, ASB13, ZNF721, YARS2, BBOX1, LAP3, PEX11A, PDZK1, RRM2, GAL, GINS2, NOP16, CCL21, TMT1A, RET, MAGEA12, CCN2, MINPP1, WDR43, RARRES2, TOX3, HBD, SNRPD1, SCAND1, FGFR3,
CASP3, COG7, TFEB, KRT13, TF, TLR4, IFRD2, OGN, CDKN2C, NPTX2, RPIA, COL10A1, EMC8, FABP5, CXCL13, NR2F2, RBP1, MARCKS, ACOT7, DACH1, ASPSCR1, ALDH1A1, AKR7A2

Down-regulated or lower (244):
VTCN1, SOD2, BAALC, RETREG1, CD55, PRDM2, MT1M, LMO4, MX2, NDFIP1, USP18, NFAT5, PRAME, GALNT7, TCAF1, PTGS2, GFAP, TPM2, PFKL, BMP2, PRKCB, PROM1, NRN1, HERC6, NRP1,
CXCL1, JUNB, MMP7, LILRA4, ALOX5AP, OAS3, CXCL10, IFI27, CACNA1A, PCDH17, TDO2, IFI44, CAV2, ALOX5, DAPK1, SHTN1, ELF3, SELENOW, PEG3, PDE4DIP, RGS2, CHRM3, BECN1, LHFPL2, CAV1,
CXCL5, GSK3B, CYP2C9, SLC17A7, MYL1, CSRP1, XAF1, GOLM1, CD34, PLAUR, ATP2B2, FUT1, DUSP5, AGRN, TMSB15A, CYB5A, TWF2, OAS2, TMC5, TXNIP, GRB14, ATP2B4, CXCL2, IFI6, RAMP1,
HABP2, KLK10, IFI44L, PI4KA, BBC3, MLPH, RCAN2, CAPG, HAL, SVIL, IFIH1, CALM3, HS3ST1, PTP4A3, SLN, TFPI, TSPAN13, BCL2A1, TNNT1, LDOC1, CASP4, TNFAIP6, SYNGR3, SFXN3, AKAP8,
TNNC2, IL32, NMU, COQ8A, RAC2, ATF4, CSGALNACT1, MCTP1, SLC67A1, C3AR1, CBS, CNPY3, ISG15, NOTCH3, FST, NELL2, MBOAT7, GLO1, CHI3L2, APOL2, MEF2C, VSIG4, CITED2, DDIT4, EFNA1,
F2RL1, PSAT1, CDKN1A, FPR1, NUPR1, ATF3, MYO6, SERPINB1, GABARAPL1, RAB17, ARHGAP29, OPTN, TRPM4, FABP7, EVI2A, BCL3, EPHA4, CLEC5A, DNM3, TMBIM1, NCALD, IFIT1, CXCL3, CD163, PDP1,
MMP1, TCIM, CCL20, PTPN22, LMO3, SLCO2B1, TTN, CD14, RAB25, ATP11B, KYNU, SLC3A1, EXT1, NDRG1, PFKP, ST13, PRSS8, ACLY, CCNI, CASP10, AMIGO2, CA11, HPGD, STEAP1, COL1A2,
ENC1, SH3YL1, SCGB1D2, JOSD1, PDGFRA, APOL1, ASNS, HMGCS1, TCTN2, TNNC1, DHRS7, HTATIP2, VEGFA, CNOT4, CYP26A1, IGF2R, CREB3L2, TSC22D1, DES, CHRDL1, RAB6A, MAOA, DMBT1, RTN3, RPS6KA2,
FOXD1, ICAM1, NT5E, PI3, AIM2, EPHX1, PPL, SLC1A1, FTH1, KMO, SGCB, MX1, TENM1, GLRX, IGF2BP3, NNMT, HAMP, SAT1, TPST2, HMOX1, AGAP1, HERC5, GBP2, OAS1, ITM2A,
CDC42BPA, CXCL8, ABCG1, ABCC3, PRUNE2, DLX5, ADAMTS1, IRF7, VNN1, UBE2L6, GUCY1A1, CLEC2B, GFPT2, NFATC3, TUBB4A, DLG5, NRCAM, SCGB2A2, SERINC3
